# YY1 KD HUMAN GSE50588 CREEDSID GENE 2802 DOWN

Organism: Homo sapiens
Source: ChEA3 benchmark signatures
Content: genes that go down after a single transcription factor is knocked out, knocked down or overexpressed (GEO study)

Genes (329):
ACKR3, ADGRE1, ADM, ADPGK, AFMID, ANKRD46, ANXA7, AP2M1, ARF3, ARID1A, ARMCX2, ARMCX5, ARV1, ASB9, ASF1A, ASTE1, ATP5MC2, B3GNT2, BAZ2B, BBX, BCAT2, BCL2L2, BEX3, BEX5, BLCAP,
BNIP3L, BRD2, BUD23, BZW2, C5AR1, CBY1, CCND1, CCT2, CDK10, CERKL, CFD, CHCHD10, CHDH, CHPT1, CIRBP, CLDND1, CNKSR3, COA7, COMMD10, COMTD1, COPS7A, COQ2, CREB1, CREG1, CRK,
CSTF2, CXCL14, CXCL16, D2HGDH, DALRD3, DBNDD1, DDIT4, DDT, DDX55, DEAF1, DENND10, DENND2D, DHCR7, DHX9, DMKN, DMTF1, DOLPP1, DPCD, DSG2, DTX3, DUSP3, EARS2, EEF2KMT, ELP4, ENOSF1,
ENTPD1, ENTR1, EPHX2, ERGIC3, ESD, ETFDH, EVI5L, F13A1, FADS1, FAIM, FAM216A, FGGY, FKBP3, FTH1, FTH1P3, GADD45B, GART, GBE1, GCHFR, GFOD1, GOLGA8B, GPBP1L1, GPI, GPR15, GTPBP3,
H1-0, H2BC5, HACD1, HACL2, HCG4, HEATR1, HEATR6, HILPDA, HLA-G, HMGCS1, HMOX1, HNRNPA1, HNRNPA1P33, HNRNPA2B1, HPRT1, IER3, IKZF2, IL10, IL17RB, IL32, ILF2, ING2, INHBE, INSIG1, IQCK,
IRF7, ITGA4, IVD, KAT2A, KAT8, KIDINS220, LAPTM4B, LGALS8, LGMN, LHPP, LRP8, LYRM2, MAGED1, MAPK3, MATR3, METTL1, METTL25, MEX3C, MGST1, MIR1228, MMGT1, MNS1, MOXD1, MPI, MRPL40,
MRPS23, MRPS25, MRPS5, MSRB1, MSX1, MTHFS, MTLN, MYB, MYC, NAP1L5, NAPRT, NBDY, NCBP2, NEUROG2, NIN, NIPSNAP1, NME3, NPIPB5, NPM3, NQO1, NUCKS1, NUDT16L1, OCIAD1, OXTR, P4HTM,
PAICS, PCCB, PDCD2L, PDE4C, PEPD, PEX11A, PEX11B, PFKFB4, PFKP, PFN2, PGLS, PGRMC1, PHF19, PIGA, PIGK, PIK3CD, PKD2, PLIN2, PLOD2, PMF1, PNMA1, POGLUT1, POLE4, POLR3B, POP5,
PPIB, PPID, PPIL1, PPME1, PRKCB, PRMT1, PRR3, PTBP2, PUDP, PYCR2, QTRT2, RABAC1, RABL3, RAN, RANGAP1, RBMX, RDH11, RELCH, RIMKLA, RMI2, RNF19A, RPE, RPL6, RPP25L, RPP40,
RPS7, RRAGA, SARAF, SARS2, SCD, SEM1, SERINC1, SGSM2, SH3PXD2A, SHTN1, SIDT1, SIX5, SLC25A1, SLC25A36, SLC7A1, SLU7, SLX4IP, SNHG1, SNN, SNX5, SPAG7, SPATA20, SPATA24, SPEN, SPN,
SRPRB, SRRD, SRSF2, STAM2, STRN3, SUMF2, SURF2, SURF6, SYT11, SYTL3, TAF15, TAF7, TARBP2, TCEA2, TCEAL3, TCEAL4, TFCP2, THOC6, TIAL1, TIMMDC1, TMEM135, TMEM179B, TMEM185B, TMEM216, TMEM33,
TNIK, TP53BP1, TP53I3, TPGS2, TPT1, TRA2B, TRIM27, TRIM41, TRIT1, TRMT10A, TSPAN3, TTC31, TTC5, TUG1, TXNDC15, TXNRD2, UBE2Q2, UTP14A, VLDLR, VMA22, WDR4, WDR54, WDR73, WDR83OS, XIST,
YBX3, YDJC, YWHAE, YY1, ZBTB21, ZBTB22, ZBTB38, ZBTB4, ZFP36L2, ZFP90, ZMAT2, ZMYM2, ZMYND8, ZNF134, ZNF143, ZNF146, ZNF17, ZNF211, ZNF226, ZNF227, ZNF503, ZNF594, ZNF671, ZNF688, ZNF689,
ZNF721, ZNHIT3, ZSCAN9, ZSWIM1
